# CPC001 PC3 24H-sarmentogenin-10.0

Organism: Homo sapiens
Source: Enrichr library LINCS L1000 Chem Pert
Set type: genes differentially expressed after treatment with a drug or compound
Resource: https://clue.io/

Up-regulated or higher (199):
AASS, ABCD3, ABHD2, ABRAXAS2, ACAP1, ACSF2, ADCYAP1, AGO2, AK2, AKR1B1, AMDHD2, AMPD1, ANGPTL2, AP2S1, APC, APOA1, APOE, APOO, APOOL, AQP1, ARHGAP28, ARHGAP33, ARHGAP35, ARID5B, ARIH1,
ARRB2, ASIC2, ATP11A, ATP1A1, ATP5F1D, ATP5MJ, ATXN10, BAP1, BBX, BCL6, BCR, BRS3, BTBD3, BZW1, C11orf71, C1QB, C6orf62, CACNA1B, CACNA1D, CACNG4, CACNG5, CALD1, CAPN10, CASP10, CASP5,
CAV2, CCDC59, CCDC81, CCKBR, CCL17, CCNC, CCND2, CCND3, CD244, CD44, CDC42, CDH6, CDKN1C, CEACAM1, CEACAM21, CEP104, CEP76, CERS4, CETN1, CFH, CHD8, CHI3L1, CHMP1B, CLDN7, CLTB,
CNPY2, CNTNAP2, COL6A1, CORIN, CPD, CREB1, CSNK2A1, CUL4B, CYP51A1, DHRS7, DHTKD1, DLAT, DMWD, DPM2, DPYSL3, DSG2, DUS4L, EDA, EDEM3, EFHD1, EGF, EHD1, EID1, ELAVL1, EMC7,
EN1, EPB41L3, EPOR, EPS15, ERAP1, ESR1, EVL, FAAP100, FOSL2, FOXC2, FRY, FUT3, FZD3, GAPVD1, GAS8-AS1, GK2, GOLGA1, GPR107, GPR22, GRM5, GTF2H2B, GZMA, H2AC11, HBB, HCK,
HEATR1, HEMK1, HIPK3, HNF4G, HNRNPAB, HOXA1, HSF1, IGHM, ITGA2B, ITGA4, ITGB2, ITGB3, ITPR1, JPT2, KRT18, LAP3, LDAH, LILRA6, LINC00588, LOXL3, MYOZ2, NABP1, NOS2, NOS3, NPTN,
NUSAP1, OGG1, PAGR1, PHC1, PHKB, PKP3, PLCE1, PLPBP, PNP, POLR1C, POU5F1P4, PPIL2, PRCP, PRELP, PSIP1, PSMA2, PSMD9, PTMA, PTPN18, PTPRF, PWP1, RAD50, RAD51C, REG1CP, RNASE3,
RNGTT, RPL3, SLC14A2, SLC35A1, SPEN, SYK, TAF1A, TAF4, TBC1D1, TBXA2R, TCP10L3, TGFB2, TMEM106C, TPI1, TSKU, UBE2C, UBQLN2, XPNPEP1, ZBTB3, ZC3H7B, ZNF16, ZNF512B, ZNF862, ZNF91

Down-regulated or lower (129):
- CTLA4 (cytotoxic T-lymphocyte associated protein 4)
- DTNB (dystrobrevin beta)
- ADAM20 (ADAM metallopeptidase domain 20)
- AICDA (activation induced cytidine deaminase)
- FBXO38 (F-box protein 38)
- METTL4 (methyltransferase 4, N6-adenosine)
- FER (FER tyrosine kinase)
- GFPT1 (glutamine--fructose-6-phosphate transaminase 1)
- CD300A (CD300a molecule)
- ACAT1 (acetyl-CoA acetyltransferase 1)
- BNIP3L (BCL2 interacting protein 3 like)
- ADAM23 (ADAM metallopeptidase domain 23)
- CD24 (CD24 molecule)
- CCN2 (cellular communication network factor 2)
- H3C7 (H3 clustered histone 7)
- BLMH (bleomycin hydrolase)
- MTHFD2 (methylenetetrahydrofolate dehydrogenase (NADP+ dependent) 2, methenyltetrahydrofolate cyclohydrolase)
- AMBN (ameloblastin)
- KLF9 (KLF transcription factor 9)
- SPAG7 (sperm associated antigen 7)
- EFNA5 (ephrin A5)
- HOXD11 (homeobox D11)
- ADCK2 (aarF domain containing kinase 2)
- COIL (coilin)
- CLN3 (CLN3 lysosomal/endosomal transmembrane protein, battenin)
- ALDH9A1 (aldehyde dehydrogenase 9 family member A1)
- CACNB2 (calcium voltage-gated channel auxiliary subunit beta 2)
- HFE (homeostatic iron regulator)
- DALRD3 (DALR anticodon binding domain containing 3)
- RUVBL1 (RuvB like AAA ATPase 1)
- CASKIN2 (CASK interacting protein 2)
- CLEC1B (C-type lectin domain family 1 member B)
- TRIM2 (tripartite motif containing 2)
- TMEM109 (transmembrane protein 109)
- CEBPB (CCAAT enhancer binding protein beta)
- BMP7 (bone morphogenetic protein 7)
- KDR (kinase insert domain receptor)
- ANKRD12 (ankyrin repeat domain 12)
- PCM1 (pericentriolar material 1)
- FBXO11 (F-box protein 11)
- CCR1 (C-C motif chemokine receptor 1)
- CTSE (cathepsin E)
- SLC75A1 (solute carrier family 75 member 1)
- CANT1 (calcium activated nucleotidase 1)
- CTTN (cortactin)
- DYNC2LI1 (dynein cytoplasmic 2 light intermediate chain 1)
- AKR1C1 (aldo-keto reductase family 1 member C1)
- CD81 (CD81 molecule)
- IL6 (interleukin 6)
- CSNK2A1 (casein kinase 2 alpha 1)
- FAM53B (family with sequence similarity 53 member B)
- APOL5 (apolipoprotein L5)
- HDAC6 (histone deacetylase 6)
- ADK (adenosine kinase)
- ASMT (acetylserotonin O-methyltransferase)
- TMCO1 (transmembrane and coiled-coil domains 1)
- PIK3R4 (phosphoinositide-3-kinase regulatory subunit 4)
- CAPN9 (calpain 9)
- LYRM1 (LYR motif containing 1)
- PFKL (phosphofructokinase, liver type)
- CACYBP (calcyclin binding protein)
- CSPG4 (chondroitin sulfate proteoglycan 4)
- AMACR (alpha-methylacyl-CoA racemase)
- APRT (adenine phosphoribosyltransferase)
- B3GALT1 (beta-1,3-galactosyltransferase 1)
- FMO5 (flavin containing dimethylaniline monoxygenase 5)
- CEP97 (centrosomal protein 97)
- FAM174B (family with sequence similarity 174 member B)
- IGFBP6 (insulin like growth factor binding protein 6)
- DCUN1D4 (defective in cullin neddylation 1 domain containing 4)
- MAP4K4 (mitogen-activated protein kinase kinase kinase kinase 4)
- NOSIP (nitric oxide synthase interacting protein)
- LPGAT1 (lysophosphatidylglycerol acyltransferase 1)
- ATP7A (ATPase copper transporting alpha)
- HBQ1 (hemoglobin subunit theta 1)
- ATXN7L1 (ataxin 7 like 1)
- CCDC28B (coiled-coil domain containing 28B)
- CDK5R1 (cyclin dependent kinase 5 regulatory subunit 1)
- CCDC144A (coiled-coil domain containing 144A)
- FRMPD4 (FERM and PDZ domain containing 4)
- ALX4 (ALX homeobox 4)
- GDPD5 (glycerophosphodiester phosphodiesterase domain containing 5)
- CYLD (CYLD lysine 63 deubiquitinase)
- ATP9A (ATPase phospholipid transporting 9A)
- IGF2R (insulin like growth factor 2 receptor)
- CREB1 (cAMP responsive element binding protein 1)
- PRR5 (proline rich 5)
- BNC2 (basonuclin zinc finger protein 2)
- CA4 (carbonic anhydrase 4)
- ERLIN2 (ER lipid raft associated 2)
- SUGCT (succinyl-CoA:glutarate-CoA transferase)
- AKAP1 (A-kinase anchoring protein 1)
- RETREG2 (reticulophagy regulator family member 2)
- TAT (tyrosine aminotransferase)
- CD46 (CD46 molecule)
- GNAT1 (G protein subunit alpha transducin 1)
- HAND2 (heart and neural crest derivatives expressed 2)
- COPB2 (coat protein complex I subunit beta 2)
- APBB2 (amyloid beta precursor protein binding family B member 2)
- BMP8B (bone morphogenetic protein 8b)
- ABCG1 (ATP binding cassette subfamily G member 1)
- BHLHE40 (basic helix-loop-helix family member e40)
- NPEPL1 (aminopeptidase like 1)
- ALDOA (aldolase, fructose-bisphosphate A)
- CCNK (cyclin K)
- DSC2 (desmocollin 2)
- EP300 (EP300 lysine acetyltransferase)
- AKT3 (AKT serine/threonine kinase 3)
- CTSH (cathepsin H)
- CPNE6 (copine 6)
- GOLGA7 (golgin A7)
- CDKL3 (cyclin dependent kinase like 3)
- PLS1 (plastin 1)
- FOXO4 (forkhead box O4)
- FOXK2 (forkhead box K2)
- PTPRA (protein tyrosine phosphatase receptor type A)
- SNHG20 (small nucleolar RNA host gene 20)
- ERC1 (ELKS/RAB6-interacting/CAST family member 1)
- CAPN3 (calpain 3)
- CLEC2B (C-type lectin domain family 2 member B)
- ALPK3 (alpha kinase 3)
- AURKA (aurora kinase A)
- PPOX (protoporphyrinogen oxidase)
- CADM4 (cell adhesion molecule 4)
- DDX3X (DEAD-box helicase 3 X-linked)
- GNA12 (G protein subunit alpha 12)
- ABCC8 (ATP binding cassette subfamily C member 8)
- BBLN (bublin coiled coil protein)
- EPB41L1 (erythrocyte membrane protein band 4.1 like 1)
